Organism: Homo sapiens
Source: Harmonizome dataset CMAP Signatures of Differentially Expressed Genes for Small Molecules
Set type: small molecule perturbation
Association: gene-small molecule associations by differential expression of gene following small molecule perturbation
Measurement: gene expression by microarray

Increased expression (98):
ABCB9, ACVR1B, ADAP1, ADRA1D, AGT, ANGPTL4, APC2, ASPA, BGN, C22orf31, C3AR1, CAMK2B, CCDC82, CCR1, CD1E, CDC14B, CEACAM7, CHRDL1, CLN8, CNPY4, CPZ, CSF1R, CST1, CTF1, DEPP1,
DIO3, DNAJC4, DUSP1, ELL, ERN1, ETS1, EYA4, FASLG, FBXO40, FGF4, FLT1, FXYD2, GABBR2, GLI2, GNAQ, GPM6B, GPR85, H3-4, HUWE1, IBTK, ICAM1, IGHA1, KLHL18, KMO, LAMA4,
LEF1, LIMD1, LINC00312, MAFK, MAP3K1, MAPK11, MBD2, MOBP, MOGAT2, MORN1, MYH14, MYL11, N4BP2L1, NDUFB7, NRL, OSBPL7, PAX3, PER2, PHOX2A, PKD2L2, PLCH2, PPP5C, PRLH, PTCRA, PTGER4,
RBFOX1, RBM34, REEP2, RGS12, SLC15A2, SLC1A4, SLC48A1, SLC49A3, SLC5A2, SMPD2, SSTR3, ST3GAL2, TAF1, TCL6, TM4SF4, TMEFF1, TMPRSS5, TRAPPC9, TRPM8, UCN, VNN2, YBX2, ZAP70

Decreased expression (98):
ABCA11P, AKTIP, ALOX12P2, ALPK1, AOC2, APBB3, B4GALNT1, BMP4, C1QTNF3, CAMKMT, CCDC186, CDK6, CFAP45, CHST8, CNTLN, COLGALT2, CYP27B1, DBF4B, DBNDD1, DNAJA4, DUSP8, EDAR, EN1, ERN2, FARP2,
FRK, FUT1, GAB2, GLB1L2, GNA14, GRAMD1C, GREB1L, GTF2A1, H1-4, H4C3, H4C4, HDAC11, HINFP, HOXA7, HOXB2, HSPA1L, IL12RB1, IL22, IL6, INF2, KBTBD4, KCNMB4, KCNS1, KIAA1549L, KIRREL1,
KLHL28, LMTK1, MMP13, MMRN2, MST1, MTA2, MUC3B, MYH15, NALF1, NCALD, NEUROD4, NKX3-2, OR7E47P, PARP6, PFKFB4, PIN1P1, PLA1A, POLL, POM121, PRAMEF11, PRB3, PRELID3A, RAB3IL1, RWDD2A, SCGB2A2,
SCIN, SCML2, SEMA4A, SKIC2, SLC22A14, SLC66A1, SMARCD3, SMO, SNRPN, SOSTDC1, STAG3, STON1, STX17, SULT2B1, TEDC2, THRB, TUBA3C, TUBA4B, UGT8, WDR25, ZNF214, ZNF222, ZNF267

Gene set: tretinoin-4435
